CRCGN016_MCF10A.TP53.M_24H:I04
Homo sapiens, Harmonizome dataset Carcinogenome Chemical Perturbation Carcinogenicity Signatures

c.i. acid orange 10 101.47 um perturbation at 24 h in MCF10A.TP53.M (Carcinogenome)

Set type: small molecule perturbation
Association: gene-small molecule perturbation associations by differential expression of gene following small molecule perturbation
Measurement: gene expression by L1000 assay

Increased expression (5):
- AGL (amylo-alpha-1,6-glucosidase and 4-alpha-glucanotransferase)
- SLC37A4 (solute carrier family 37 member 4)
- OXSR1 (oxidative stress responsive kinase 1)
- EVL (Enah/Vasp-like)
- EDN1 (endothelin 1)

Decreased expression (12):
- HAT1 (histone acetyltransferase 1)
- ITGAE (integrin subunit alpha E)
- RALGDS (ral guanine nucleotide dissociation stimulator)
- YME1L1 (YME1 like 1 ATPase)
- CBR3 (carbonyl reductase 3)
- MSN (moesin)
- KDM3A (lysine demethylase 3A)
- MAP4K4 (mitogen-activated protein kinase kinase kinase kinase 4)
- LSM5 (LSM5 homolog, U6 small nuclear RNA and mRNA degradation associated)
- TEX10 (testis expressed 10)
- HOXA5 (homeobox A5)
- USP20 (ubiquitin specific peptidase 20)
